Organism: Homo sapiens
Source: Harmonizome dataset CM4AI KOLF21J CRISPRi Gene Perturbation Atlas
Set type: gene perturbation
Association: gene-gene perturbation associations by differential expression of gene A following perturbation of gene B
Measurement: gene expression by RNA-seq

Increased expression (212):
HAS1, CLDN14, DISP2, CARD6, COL8A1, MMP19, FLT3LG, DNAJC12, EID3, SHISA8, PHF8, MUC6, RGPD5, GDF3, B9D2, OTP, ATP13A5, ZNF835, SLC6A1, ALDOB, CNGA4, FGF8, SMOC2, CUL4B, OR52H1,
SERPINA11, TSSK6, FAM167A, CCDC17, JAG2, ZMAT2, INHBC, ACTG2, ZCCHC3, SLC26A7, GIP, HTR6, RP1L1, SLC16A11, TRIM17, SLC39A4, C1R, BSX, GUCY2F, PTGER3, NLRP10, RPUSD2, CD68, SLC23A1, MYCT1,
SHCBP1L, DRP2, C1orf116, PCDHGB3, PAX5, C6orf52, SIGLEC9, LBP, CC2D2B, LONRF2, CATSPERH, MYH2, MGAM, HTRA3, FMO1, PDF, GTF2IRD2, RSPH4A, IGSF22, PIRT, LAT, C3AR1, BLCAP, SPMIP11, IFT70A,
IQCN, GBA1, GPRASP3, NSG2, CPHXL2, LRATD2, SEPTIN1, ABHD14B, MLANA, CBLN1, CD48, POLR2J2, IRF7, GBP4, ARL5C, OR1F1, LCMT2, IZUMO1, CATSPERD, ULBP3, C10orf67, HNF1A, ASIC4, SAMD15, PABPC3,
CFAP43, SH3TC2, ADGRG1, NHLRC2, ZNF630, OR2A7, ATOH7, C22orf15, TNR, DQX1, NANOGNB, MAP3K19, INHA, ATAD1, TNNI3K, HSD17B1, RANBP3L, HSD17B13, GPR12, GAL3ST2, ACOX2, CCDC158, CCDC152, GAGE10, AMIGO1,
CST6, SIT1, EFCAB9, FIBIN, SEC14L2, PCDH19, ERVV-2, GPR150, RIN1, OPALIN, LRRN4, SLC17A7, SLC17A6, CCDC177, MZB1, MYLK2, LSMEM1, GRIN3A, SLC22A24, PTH2R, ASTL, SPATA9, VSTM1, OCM, ITGB3,
IGSF5, GRIN1, CORO6, IRX1, PRCD, SHISA3, GPRC5A, ANGPTL6, PPP1R3E, PPP1R3G, ARGFX, ANKRD30A, ACADS, DENND6B, RNF39, TDO2, EZH1, ARID5A, CNDP1, CYP4B1, ZC2HC1B, NRGN, B4GALT7, TMIGD2, COL11A2,
ACKR2, PIK3C2G, GBA3, GXYLT2, DES, PHOSPHO1, FSTL3, BMX, ZMYND12, C17orf107, PYHIN1, FGF16, NCOA7, PTCHD1, ZNG1A, PTBP2, SPATA7, KCTD2, CYP2U1, LHFPL6, EXOSC10, DLGAP5, RPRD2, CHRNA4, ABLIM2,
LMTK2, QTRT1, KLHDC2, CLCN6, SPRY3, OLA1, POC1B-DUSP6, TTF2, COG4, ITPK1, SLC2A13, OXA1L

Decreased expression (108):
- C19orf25 (chromosome 19 open reading frame 25)
- ZBTB6 (zinc finger and BTB domain containing 6)
- TNFRSF10C (TNF receptor superfamily member 10c)
- CHGA (chromogranin A)
- FBXW10B (F-box and WD repeat domain containing 10B)
- TRIM11 (tripartite motif containing 11)
- POLK (DNA polymerase kappa)
- BNIP1 (BCL2 interacting protein 1)
- MAP1LC3A (microtubule associated protein 1 light chain 3 alpha)
- SMTN (smoothelin)
- SLC8A1 (solute carrier family 8 member A1)
- SMIM1 (small integral membrane protein 1 (Vel blood group))
- ZXDC (ZXD family zinc finger C)
- PAPLN (papilin, proteoglycan like sulfated glycoprotein)
- DNER (delta/notch like EGF repeat containing)
- DZIP1 (DAZ interacting zinc finger protein 1)
- DGKQ (diacylglycerol kinase theta)
- LZTFL1 (leucine zipper transcription factor like 1)
- VDR (vitamin D receptor)
- FBLN5 (fibulin 5)
- SUSD4 (sushi domain containing 4)
- NBPF19 (NBPF member 19)
- KLHL28 (kelch like family member 28)
- SLC43A3 (solute carrier family 43 member 3)
- DHX58 (DExH-box helicase 58)
- DNAJA4 (DnaJ heat shock protein family (Hsp40) member A4)
- TSNARE1 (t-SNARE domain containing 1)
- MED15 (mediator complex subunit 15)
- PIP4K2C (phosphatidylinositol-5-phosphate 4-kinase type 2 gamma)
- ME3 (malic enzyme 3)
- MCTS1 (MCTS1 re-initiation and release factor)
- KLHL26 (kelch like family member 26)
- ZBTB22 (zinc finger and BTB domain containing 22)
- FAM20A (FAM20A golgi associated secretory pathway pseudokinase)
- CAPN6 (calpain 6)
- IRAK1 (interleukin 1 receptor associated kinase 1)
- HDAC5 (histone deacetylase 5)
- UBAC1 (UBA domain containing 1)
- WASHC5 (WASH complex subunit 5)
- PEX1 (peroxisomal biogenesis factor 1)
- KHDC1 (KH domain containing 1)
- LRRC42 (leucine rich repeat containing 42)
- ISG15 (ISG15 ubiquitin like modifier)
- ADGRL4 (adhesion G protein-coupled receptor L4)
- RHEBL1 (RHEB like 1)
- MACC1 (MET transcriptional regulator MACC1)
- TBCE (tubulin folding cofactor E)
- FAM78B (family with sequence similarity 78 member B)
- SPRED3 (sprouty related EVH1 domain containing 3)
- ANXA5 (annexin A5)
- HES6 (hes family bHLH transcription factor 6)
- LITAF (lipopolysaccharide induced TNF factor)
- CEP350 (centrosomal protein 350)
- WFDC3 (WAP four-disulfide core domain 3)
- TMEM234 (transmembrane protein 234)
- H2AZ1 (H2A.Z variant histone 1)
- IPO13 (importin 13)
- GUCA1B (guanylate cyclase activator 1B)
- PEX12 (peroxisomal biogenesis factor 12)
- POU2F3 (POU class 2 homeobox 3)
- HCN2 (hyperpolarization activated cyclic nucleotide gated potassium and sodium channel 2)
- MASP1 (MBL associated serine protease 1)
- DHFR2 (dihydrofolate reductase 2)
- TLR5 (toll like receptor 5)
- RNF103 (ring finger protein 103)
- FLYWCH1 (FLYWCH-type zinc finger 1)
- DDIT4L (DNA damage inducible transcript 4 like)
- ZNF324 (zinc finger protein 324)
- POLM (DNA polymerase mu)
- OR56A1 (olfactory receptor family 56 subfamily A member 1)
- VPS37D (VPS37D subunit of ESCRT-I)
- F11 (coagulation factor XI)
- ABHD6 (abhydrolase domain containing 6, acylglycerol lipase)
- NAP1L5 (nucleosome assembly protein 1 like 5)
- DUOX1 (dual oxidase 1)
- MRPL44 (mitochondrial ribosomal protein L44)
- VILL (villin like)
- SALL3 (spalt like transcription factor 3)
- SCFD1 (sec1 family domain containing 1)
- ABTB1 (ankyrin repeat and BTB domain containing 1)
- NRG1 (neuregulin 1)
- HSPA4L (heat shock protein family A (Hsp70) member 4 like)
- AKR1C1 (aldo-keto reductase family 1 member C1)
- ZNF230 (zinc finger protein 230)
- SDR42E2 (short chain dehydrogenase/reductase family 42E, member 2)
- RNF128 (ring finger protein 128)
- CBY3 (chibby family member 3)
- ZBTB7B (zinc finger and BTB domain containing 7B)
- MYO1H (myosin IH)
- UPP2 (uridine phosphorylase 2)
- PRPH2 (peripherin 2)
- GEM (GTP binding protein overexpressed in skeletal muscle)
- AQP5 (aquaporin 5)
- MEGF9 (multiple EGF like domains 9)
- PTEN (phosphatase and tensin homolog)
- NOL3 (nucleolar protein 3)
- ADAMTSL4 (ADAMTS like 4)
- DAAM2 (dishevelled associated activator of morphogenesis 2)
- SPATA20 (spermatogenesis associated 20)
- VWA5B1 (von Willebrand factor A domain containing 5B1)
- SYPL2 (synaptophysin like 2)
- SLC14A1 (solute carrier family 14 member 1 (Kidd blood group))
- INAFM1 (InaF motif containing 1)
- NDUFC1 (NADH:ubiquinone oxidoreductase subunit C1)
- KHK (ketohexokinase)
- HEATR6 (HEAT repeat containing 6)
- TMX1 (thioredoxin related transmembrane protein 1)
- CYP27A1 (cytochrome P450 family 27 subfamily A member 1)

Gene set: USP2
ubiquitin specific peptidase 2. This gene encodes a member of the family of de-ubiquitinating enzymes, which belongs to the peptidase C19 superfamily. The encoded protein is a ubiquitin-specific protease which is required for TNF-alpha (tumor necrosis factor alpha) -induced NF-kB (nuclear factor kB) signaling. This protein deubiquitinates polyubiquitinated target proteins such as fatty acid synthase, murine double minute 2 (MDM2), MDM4/MDMX and cyclin D1. MDM2 and MDM4 are negative regulators of the p53 tumor suppressor and cyclin D1 is required for cell cycle G1/S transition. Multiple alternatively spliced transcript variants encoding different isoforms have been identified. [provided by RefSeq, Aug 2011] (NCBI Entrez Gene Database, 9099)
